# CPC006 A375 24H-BRD-K81473043-0.35

Organism: Homo sapiens
Source: Enrichr library LINCS L1000 Chem Pert
Set type: genes differentially expressed after treatment with a drug or compound
Resource: https://clue.io/

Up-regulated or higher (104):
- ITPR1 (inositol 1,4,5-trisphosphate receptor type 1)
- PRX (periaxin)
- SHB (SH2 domain containing adaptor protein B)
- HSPH1 (heat shock protein family H (Hsp110) member 1)
- HSPA1L (heat shock protein family A (Hsp70) member 1 like)
- PPFIBP2 (PPFIB scaffold protein 2)
- FBXO9 (F-box protein 9)
- PPP1R12B (protein phosphatase 1 regulatory subunit 12B)
- AGER (advanced glycosylation end-product specific receptor)
- CEP83 (centrosomal protein 83)
- CNOT8 (CCR4-NOT transcription complex subunit 8)
- KRT31 (keratin 31)
- ELOVL6 (ELOVL fatty acid elongase 6)
- GNL3L (G protein nucleolar 3 like)
- DCAF6 (DDB1 and CUL4 associated factor 6)
- P2RY14 (purinergic receptor P2Y14)
- NFATC4 (nuclear factor of activated T cells 4)
- CNOT4 (CCR4-NOT transcription complex subunit 4)
- GMFB (glia maturation factor beta)
- FOXL1 (forkhead box L1)
- HMBS (hydroxymethylbilane synthase)
- DTL (denticleless E3 ubiquitin protein ligase adapter)
- APOE (apolipoprotein E)
- MTHFD2 (methylenetetrahydrofolate dehydrogenase (NADP+ dependent) 2, methenyltetrahydrofolate cyclohydrolase)
- RECK (reversion inducing cysteine rich protein with kazal motifs)
- H2AC11 (H2A clustered histone 11)
- GFPT1 (glutamine--fructose-6-phosphate transaminase 1)
- CNOT3 (CCR4-NOT transcription complex subunit 3)
- SUGCT (succinyl-CoA:glutarate-CoA transferase)
- WDTC1 (WD and tetratricopeptide repeats 1)
- HLA-F-AS1 (HLA-F antisense RNA 1)
- CAMP (cathelicidin antimicrobial peptide)
- MAPKBP1 (mitogen-activated protein kinase binding protein 1)
- CA3 (carbonic anhydrase 3)
- PAGR1 (PAXIP1 associated glutamate rich protein 1)
- MOCS2 (molybdenum cofactor synthesis 2)
- RAD50 (RAD50 double strand break repair protein)
- TIMP3 (TIMP metallopeptidase inhibitor 3)
- DGCR6L (DiGeorge syndrome critical region gene 6 like)
- MELK (maternal embryonic leucine zipper kinase)
- NAV2 (neuron navigator 2)
- NR4A3 (nuclear receptor subfamily 4 group A member 3)
- AFF1 (ALF transcription elongation factor 1)
- IDUA (alpha-L-iduronidase)
- ERG (ETS transcription factor ERG)
- RFC5 (replication factor C subunit 5)
- NPM3 (nucleophosmin/nucleoplasmin 3)
- CENPC (centromere protein C)
- TAF1D (TATA-box binding protein associated factor, RNA polymerase I subunit D)
- RBCK1 (RANBP2-type and C3HC4-type zinc finger containing 1)
- DOCK6 (dedicator of cytokinesis 6)
- WSB1 (WD repeat and SOCS box containing 1)
- DNAJB2 (DnaJ heat shock protein family (Hsp40) member B2)
- CTSZ (cathepsin Z)
- IGFBP1 (insulin like growth factor binding protein 1)
- EI24 (EI24 autophagy associated transmembrane protein)
- P4HA2 (prolyl 4-hydroxylase subunit alpha 2)
- ELAVL2 (ELAV like RNA binding protein 2)
- TIPARP (TCDD inducible poly(ADP-ribose) polymerase)
- DDX19A (DEAD-box helicase 19A)
- ETV2 (ETS variant transcription factor 2)
- GDF3 (growth differentiation factor 3)
- IGHM (immunoglobulin heavy constant mu)
- CRLF1 (cytokine receptor like factor 1)
- STXBP1 (syntaxin binding protein 1)
- NSUN5 (NOP2/Sun RNA methyltransferase 5)
- CTSS (cathepsin S)
- IFT81 (intraflagellar transport 81)
- KCND2 (potassium voltage-gated channel subfamily D member 2)
- ENC1 (ectodermal-neural cortex 1)
- NSUN5P1 (NSUN5 pseudogene 1)
- CBLL1 (Cbl proto-oncogene like 1)
- DDB2 (damage specific DNA binding protein 2)
- LOC220594
- ARSD (arylsulfatase D)
- ZNF287 (zinc finger protein 287)
- ADAP1 (ArfGAP with dual PH domains 1)
- DCAF11 (DDB1 and CUL4 associated factor 11)
- IFI44L (interferon induced protein 44 like)
- FOXI1 (forkhead box I1)
- IL9R (interleukin 9 receptor)
- FAH (fumarylacetoacetate hydrolase)
- ODR4 (odr-4 GPCR localization factor homolog)
- LMO4 (LIM domain only 4)
- CYP2E1 (cytochrome P450 family 2 subfamily E member 1)
- ARL4A (ARF like GTPase 4A)
- MAPRE3 (microtubule associated protein RP/EB family member 3)
- NR1H2 (nuclear receptor subfamily 1 group H member 2)
- CLK2 (CDC like kinase 2)
- CCND2 (cyclin D2)
- CCDC177 (coiled-coil domain containing 177)
- TAFAZZIN (tafazzin, phospholipid-lysophospholipid transacylase)
- BTF3P11 (basic transcription factor 3 pseudogene 11)
- CFAP69 (cilia and flagella associated protein 69)
- NUP42 (nucleoporin 42)
- IFT122 (intraflagellar transport 122)
- TRAM2 (translocation associated membrane protein 2)
- NUS1P3 (NUS1 pseudogene 3)
- FAM163A (family with sequence similarity 163 member A)
- PTPN12 (protein tyrosine phosphatase non-receptor type 12)
- CDC27 (cell division cycle 27)
- P2RY2 (purinergic receptor P2Y2)
- ATOSB (atos homolog B)
- TAF1A (TATA-box binding protein associated factor, RNA polymerase I subunit A)

Down-regulated or lower (201):
ATG12, HDAC6, ST3GAL6, POU4F2, CDV3, PLEKHH3, ATN1, NPRL3, PRKAR1A, GMPR2, APPBP2, PEBP1, EED, SH3BP5, CHMP1B, CMA1, ARID1A, CD320, KCNJ3, BNC1, PIK3R3, FMO2, SACK1E, PPP1R7, ATXN7L1,
GFPT2, TWF2, ELOVL5, CAPN6, GFER, GYG2, FGFR1, CNPY2, CPNE6, KCNN2, TCERG1, BHLHE40, ACTG1, GPR153, NDUFS3, CADM4, LAMA3, EIF2B3, ANKRA2, ARMC9, DNAJC1, ATP2C1, PTPN21, CARD10, STAT5B,
ARHGAP32, DHRS12, FAM153A, EPN1, POU4F3, BRCA2, CDK10, HCN2, GABRG2, ARMC8, ZC2HC1C, CROCCP3, DKC1, AOX1, ELMO1, CDKN2D, ALDOB, PTPRC, ASB1, ANGPT2, FAM50A, HFE, ARHGAP26, GNPDA1, MBTPS1,
NTRK2, ARHGAP25, PLXNB2, HSPB1, ARHGAP22, EIF2S2, EHMT1, JMJD6, CCL5, CARMIL1, ACSBG1, RAB31, FOLH1, CNOT4, CYP3A7, AMFR, FAM149B1, CDKL5, SMARCA4, CDH18, PTPN1, ALOX12B, KIAA0753, FZD1, MYRF,
CHAT, ARHGEF2, COL4A6, GYPA, AKT1, EIF5A, GPX7, BGN, HES1, COL10A1, RPL23AP7, LHX2, KLF9, DDX18, FAM215A, RFC2, TRAM2, CIAO3, ASPH, CDC40, ASIC2, DUSP3, BOP1, AICDA, GUCY1A2,
ALOX12, CEP72, AP1S1, BTN2A2, FOXO3, HLA-DRA, IQGAP1, GNL3L, DYRK1B, PTK2, ARL1, CHST3, CNOT2, HAL, WASF3, PUF60, KIF14, PRDM2, AMACR, NENF, DNAH9, TLE6, LAGE3, CDK2, DOCK5,
FXYD3, AQP1, C2, GABPB1, BBX, ARL3, EPHA3, ABLIM1, FERMT2, RC3H2, DAXX, CDC16, GMIP, ADAMTS7, BACH1, LSM14A, BCLAF1, NRXN2, CA4, TDRD3, DNAI2, KCNQ3, DCUN1D4, ECEL1, CD69,
ABHD5, BCAP29, DLD, ARHGAP19, COL5A1, BLCAP, ITIH3, GRIN1, IL4R, AMDHD2, ATP6V1D, NALF1, ATP8B4, FUBP1, GTF3C2, ANO10, CALU, CLDN7, CDC14B, HLA-DMA, DNAJC9, ERAP1, NUMA1, CHN2, CEP57,
ASAP3
